# Tet-On Hnf4Α2 Hnf4Α8 Doxycycline GSE62889 1

Organism: Homo sapiens
Source: Enrichr library RNAseq Automatic GEO Signatures Human
Set type: genes differentially expressed between conditions of a GEO RNA-seq study

Up-regulated or higher (250):
ABTB3, ADCK2, ADGRG1, ADGRV1, AGER, AGO4, AHSA2P, AMOT, ANKRD22, ANO6, APP, ARAP3, ARHGAP33, ARHGEF3, ARSJ, ATP2B4, ATP6V0A4, ATP8A2, ATP9A, B4GALNT3, BMP7, BOC, C21orf58, CACHD1, CACNA1G,
CACNA2D2, CASK, CCDC187, CCDC198, CCDC9B, CDKAL1, CDS1, CELSR1, CHD6, CHRD, CLIC4, CLSTN2, CNN3, CNTNAP1, COL12A1, COL9A3, CORO1A, CORO6, CPXM1, CRISPLD2, CRMP1, CSPG4, CSRNP2, CTSV, DAAM1,
DCBLD2, DCLK2, DLG3, DOCK9, DSE, DUOX1, EBF4, EGR3, ELAPOR2, ELOVL6, EPB41L1, EPHA10, EPHB3, EPN3, ERFE, ERVMER34-1, F2R, FADS1, FAM131A, FBN3, FHL1, FN1, FOXN3, FSTL1, FYN,
FZD2, GALNT6, GCOM1, GEM, GFPT2, GLCCI1, GLIPR1, GLUL, GNAI1, GNG4, GOLM1, GPC4, GPR137C, GPRIN3, GRHL2, GTF2IRD1, HACE1, HEG1, HOOK1, HPCAL4, HSPB8, IFNGR2, IGSF3, IGSF9, IL17RD,
IL18, IL1RAP, ISM1, ITGB8, KCNIP3, KIF21B, KIF3C, KLRC2, KMT5C, LARP6, LIMCH1, LIMK1, LIN7A, LONRF1, LOXL2, LRP4, LRRC32, LTBP1, MAL2, MAML2, MAP4K1, MBOAT2, MCAM, MCF2L, MEX3C,
MFGE8, MICB, MLLT11, MN1, MPP7, MRC2, MTMR11, MYO10, MYT1, NCKAP1, NEO1, NES, NFATC2, NGFR, NKX2-1, NLGN2, NOL4L, NTN1, NUF2, OBSCN, OCLN, ODAD2, OLFML2A, OLFML2B, OTULINL,
PACSIN1, PADI2, PAG1, PALM3, PAN2, PAQR6, PARM1, PCOLCE2, PEG10, PELI1, PER3, PGM2L1, PHLPP1, PKIB, PLA2G3, PLA2G4A, PLAT, PLCH1, PLEKHB1, PLEKHH2, PLXND1, PMEPA1, PON2, POPDC1, PPM1L,
PPP1R1A, PPP2R5A, PROM2, PRR36, PTCH1, PTGFRN, PTPRU, PYROXD2, RAB3B, RAB6B, RANBP17, RASGRP2, RASSF8, RBM20, REPS2, RHOBTB1, RHOBTB3, ROBO1, RTKN2, S100A4, SAP30, SCN4A, SCUBE1, SEMA4C, SEPTIN3,
SERPINA5, SHROOM3, SLC11A2, SLC2A3, SLC44A1, SLC44A2, SLCO1B3, SNN, SORBS1, SORT1, SPATS2, SPEG, SPTB, SRPX, ST6GALNAC3, STK17B, STRN3, SYTL5, TBC1D9, TCTN1, TCTN2, TDRKH, TENM3, TENT5C, TGM2,
TLE1, TMCC2, TMEM132A, TMEM59L, TMEM65, TMSB15A, TNFAIP2, TNFAIP8, TNFRSF9, TSPAN3, TTC21B, TTC9, TXLNB, UBASH3B, VANGL2, VGLL3, VWA5B2, WNT5B, WNT6, YPEL1, ZC4H2, ZNF217, ZNF318, ZNF608, ZNF704

Down-regulated or lower (250):
NR4A2, FLOT1, MRPL20, IFIT1, NME6, PERM1, TNFSF4, PSMB10, NDUFB5, RMND1, OR7E38P, ABHD14B, RPL32, ADI1, MID1IP1, THOC7, PRKRIP1, DLST, UTP14A, NKAPD1, TP53I3, EIF6, UQCC1, C11orf24, AK6,
SECTM1, HINT1, MTUS1, WDR77, PRR13, PIP4K2A, MAP3K11, ISCU, UNC93B1, AMDHD1, SPRYD3, PLEKHN1, PPP1R1C, EMG1, EIF3L, POM121, RRP12, TM7SF2, PDSS1, RFK, FDXR, MIX23, CCDC85B, DDX56, TRIM31,
WWOX, CCDC78, ATP6V1F, MRPL2, TMEM126B, RPL10A, CYB5D1, RETSAT, NOP53, PMPCA, MRPL44, AGL, SAMD9, POP5, SMPD2, NDUFB10, YBX3, EVA1C, OXA1L, NPR2, ORMDL2, CRLS1, TLCD1, RRP8, PABPC4,
RPS13, ISG20L2, SDR39U1, RPL13A, KRT10-AS1, POLR1E, NDUFAF3, POLDIP2, TRIB2, TOMM5, HYAL3, POLR1D, RPL27A, GALT, GRHPR, H2BC5, ZNF296, SCO2, TIMM22, SERTAD2, COA4, SMNDC1, MRPL52, HYAL1, RPL7,
RBM4, CES2, CEP43, KRT19, LZTR1, NOCT, PYM1, LYRM2, SPHK2, TIMM8B, PARL, MMACHC, RPL14, PLK2, BAK1, ANXA4, RIMS2, NDUFA10, C6orf52, MCAT, GTF2H1, IRAG1, GPX1, PUS3, ARRDC3,
NOP10, LETM1, PLK3, TAF7, JMJD4, S100A6, DDT, UQCC4, HSD3B7, IFRD2, CLDN15, RIPK1, ZNFX1, PDCD2L, POLR2L, MPC1, RP11-216M21.1, RPL7A, TSLIG3A, TEFM, TOMM22, CATSPERZ, THUMPD2, MRPL57, CLUHP3,
SRSF8, NIP7, TOMM7, RWDD2B, EHD1, MEPCE, PRKAR1B, NQO1, VPS25, TGFBR2, BCS1L, MRPL16, C11orf98, RUFY1, RPL26, COQ9, RPP25L, RPS27, LYPLA1, KLHL21, CAVIN1, CNDP2, SLC10A3, STOML2, TTC19,
ITGB4, NXF1, RPL35A, AAR2, EIF2B1, TRUB2, ATP5MJ, RBM19, RPL34, FTL, NDUFAF7, NOP16, COQ4, TYMP, ALG2, DHDDS, ZFP36, RPS27L, ATP6V1A, TUBA1C, RRS1, GTF2F1, GPATCH4, LSG1, RPL27,
AKT1S1, DSG4, REXO4, ALG1, SLC16A1, EIF4B, PRR5, EXOSC3, TMEM171, NOP2, MED29, RPL17, RP11-195F19.5, GCAT, TPM2, CDC42EP2, TERF2IP, FAHD1, MRPS21, OXSM, BAG1, RPS19BP1, ISG15, TAF12, TIGAR,
LAD1, LDHAP3, ADIRF, RIOK2, SFN, SERPINB1, NSMCE1, MIEF1, TNFRSF6B, RIGI, STUB1, MAX, GSTK1, GAMT, DNAJC25, COL17A1, RTL8C, DAP, GLRX5, LTB4R, SAMM50, NFS1, MRPL15, SLC25A39, COPZ1

Study: GSE62889
